Oleic acid_Panc 03.27
Homo sapiens, Harmonizome dataset Tahoe Therapeutics Tahoe 100M Perturbation Atlas

Oleic acid perturbation in Panc 03.27 cell line (Tahoe Therapeutics)

Set type: drug perturbation
Association: gene-drug perturbation associations by differential expression of gene following drug perturbation
Measurement: gene expression by RNA-seq

Increased expression (100):
FTH1 KRT18 LMO7 INTS6 ABTB2 TJP1 PLEC SQSTM1 SVIL H1-0 HLA-C ZSWIM6 MYO1E SPTBN1 MYO5B FN1 LPP ITGA2 SMAD3 SEPTIN9 DSG2 SH3KBP1 HDAC9 MX1 INPP4B
GOLGB1 PDLIM5 ARHGAP5 CASK MACF1 SLC2A1 FLNA VEGFA SIK3 BZW1 EFNB2 HIVEP2 SGMS2 TIPARP PATJ TBC1D8 HERC4 DCBLD2 ADAMTS9 SP100 MAML2 EGFR EXT1 PLAU AFDN
RNF213 SLC12A2 DNAJA1 FAM107B SOX9 GULP1 SFTPA2 ITPR3 F2RL1 EEF2 GNPDA1 PARP14 MYH14 PPARD AKAP12 MACC1 ATXN1 BCAR3 HLA-E JARID2 SPTAN1 IFIT3 EPB41L5 BACE2 TLE4
AHNAK2 PPP1R15A PLSCR1 LOC102724023 ARIH1 SAMD4A LAMB3 STC2 RABGEF1 NEDD4L CD2AP MELTF ERRFI1 BAG3 PSEN1 F11R PFKFB3 SERPINB6 MAML3 VCL CUX1 NR3C1 DST TNFRSF21 RPL13A

Decreased expression (100):
GAPDH TMSB10 PTMA UBC GPRC5A RPL23 B2M PCBP2 KRT17 HSPA5 HSP90B1 RPS27A KRT7 PABPC1 POTEF TOP2A LDHA NAMPT CTNND1 RPS3 PLAT CANX ITGB1 EZR NUCKS1
SMC4 TXNIP RBM25 CALR ZFAND3 HMGB2 AHNAK CTNNB1 PDIA3 ELF3 MT2A LY6E PKM RPLP1 APLP2 ANLN ERO1A IFI27 S100A6 EPCAM EEF1G XPO1 DIAPH3 VMP1 DLG1
HIF1A ACTN4 MYL6 DEK MKI67 RAD21 ENO1 GOLGA4 KRT8 TOP1 TFG MATR3 RPS19 RBM39 RPS21 HNRNPA1 ATAD2 ZNF207 SEPTIN7 ZNF148 HNRNPDL ADAM9 ECT2 CD47 RPS13
ARL6IP1 COXFA4L3 SRSF11 RTN4 NPEPPS TM4SF1 RPL35A UGCG TC2N STK24 RPL34 PTP4A2 RIOK3 RPL8 RPL32 PICALM PAN3 EHF THBS1 TM9SF3 WSB1 CENPF PRRC2C MYL12B ANP32B
